Organism: Homo sapiens
Source: Enrichr library LINCS L1000 CRISPR KO Consensus Sigs
Set type: genes differentially expressed after knockdown, knockout, mutation or overexpression of the named gene
Resource: https://maayanlab.cloud/sigcom-lincs/#/Download

Up-regulated or higher (245):
ARPC1B ANXA1 APOO TSPYL5 TMX4 LAPTM5 SYBU FOXJ2 MAPK13 ANG NANS TRPC1 BAD FGL2 CYBB CFH HERC6 FAM171A1 PEX11A CALCA CHL1 INPP5F CILP SLC22A4 WFDC2
CLEC4A TIMM9 PRPS2 TCEAL2 SNRNP25 NMI MNDA DCTPP1 CDH2 TNFAIP8 PRKCQ ADO ACOX3 FAR2 PMP2 ITM2A EEF1D HERC5 GNAL IDH2 CD200 LACTB2 BHLHE41 ME2 DTL
DHCR24 IL6ST TNFSF10 CCNF CDCA4 RFC5 GCA GAS1 RGS1 CHRDL1 COL9A3 HSD11B1 SLC25A12 IL27RA FABP7 RUFY3 COPS3 ME1 ARHGAP15 MAOB LSM5 DYRK4 TFPI MRPS35 MAGT1
RAD54B NFATC1 VCAN BST2 PPIF ABCA8 GPX2 WWP1 NPTX2 NOD2 PADI2 NEFH NUCKS1 HEY1 PARN RFC3 CLEC7A CD300A KIF5C IL2RG GINS1 NDN SPCS3 APOBEC3B TEX10
SRPX DHFR LAPTM4B COL10A1 WWTR1 ADA2 TF CHP1 BANF1 FECH HNRNPH1 SORL1 ALCAM NELL2 NINJ1 TCF7 STEAP1 CD2 HNRNPL CTNNB1 CCL21 SSR3 VSNL1 CHEK2 QKI
SORBS3 RCN1 BPHL SNX10 DMD ATP5MC2 CST3 TMED2 EIF5A CELF2 CPVL SPARC CSTA PIP LST1 C7 CD86 CASP2 CLMN SRSF3 PLAC8 IL7R TPM2 R3HDM2 TMEM45A
RPA3 PKP2 ACAT2 RGS10 LGALS3BP NR2F2 DPYSL3 PLLP PTK2 RTN1 GLDC SH3TC1 CYC1 NRN1 SLC5A6 TSPAN8 SAMHD1 IL15 DHTKD1 NCAPD3 CTSS VWA5A CNP HAUS2 TTC19
NAAA NEBL CCL5 BCL2A1 UCHL1 ANXA6 CD36 GNPTAB SFPQ SLC7A7 FZD6 RMI1 UGT2B28 ASRGL1 USP7 PDGFRL IL16 ALOX15B IKZF1 PGAM1 CYP1B1 SELL OXTR CPPED1 IFT52
FYB1 NDUFA9 LITAF ITGAV TRIM14 SCML1 SYNGR3 NRIP3 CACNA2D3 SLC16A4 RARRES1 TUBA1A CRIP2 CLU TNFAIP3 PLP1 GPR183 RPS4Y1 BATF3 ALDH1A1 NFIB TEAD4 RBP1 NPY1R CD48
PUF60 TFAP2C ZNF721 ISG20 ASH2L MSLN PTDSS1 HOXA5 PLN ACOT7 SORBS1 CBR3 SERPINF1 ERAP1 FKBP5 S100B SPON1 IRF2 EGR2 CETN2

Down-regulated or lower (242):
AAMDC, ABCG1, ACADVL, ACTN4, ADARB1, ADGRF5, AGAP1, AKAP9, AKR7A2, AMDHD2, ANGPT2, ANKRD12, ANKRD36, ARHGEF1, ARPP21, ASS1, BAG1, BANK1, BEX1, CA12, CALD1, CAMKK2, CCL2, CCN1, CCNG2,
CD19, CD34, CDC42EP3, CDH11, CEACAM1, CEACAM6, CEACAM8, CELF3, CHAC1, CHGA, CHGB, CHI3L1, CHMP2A, CHN1, CHST2, CITED2, CLDN4, CLEC2B, CNN3, COLEC12, CPE, CRABP2, CRISP3, CSNK1D, CTSA,
CTSL, CTSV, CXCL14, CYP11B2, DAB2, DAPK3, DDAH1, DEFA4, DENND1B, DGCR2, DKK1, DLC1, DLG1, DNAJC12, DNMT3A, DOCK9, DPM3, DSP, DUSP10, DUSP5, DYNLT1, ECM1, EFNB2, EGR1, ELAVL3,
ELL2, EMP1, EMX2, ENPP2, EPB41L4B, EPS8L2, ERG, ESM1, EXT1, EZR, FAM117A, FAM3C, FAM50A, FEZ1, FKBP11, FMOD, FTH1, GADD45A, GALC, GALE, GAPDH, GJA1, GNA11, GNAS, GP1BB,
GPNMB, GSE1, GSTA1, HEBP2, HMOX1, HPCA, IGF2R, IL1A, INSM1, ITGA6, JMJD6, KIDINS220, KLF5, KLK1, KMT2B, KRT16, KRT17, KRT19, KRT34, KRT7, KRTAP1-1, LCN2, LGALS4, LGR4, LIMCH1,
LPCAT1, LRP5, LRRC32, LSS, LTF, LYST, MAGEA11, MAGEA3, MAP7, MEST, MGLL, MID1IP1, MINK1, MLPH, MMP1, MMP9, MPC2, MRPS16, MT1E, MVP, MXRA7, NFATC3, NIPBL, NPEPL1, NT5E,
NUPR1, NXN, P2RX5, PANK3, PAX5, PDE2A, PEG10, PERP, PFKL, PGF, PHACTR2, PICALM, PIK3CA, PILRB, PLEKHM1, PLIN2, PLPP3, PLXNB1, PODXL, POLG2, POLR2L, POSTN, POU2AF1, POU2F2, PPP1R3C,
PPP4R3A, PRKD2, REG1A, REXO2, RFTN1, RGS16, RHOB, RHOBTB3, RNASE1, RND3, RPL29, RSRP1, RUBCN, S100A12, S100A14, S100A2, S100A8, S100A9, SBF1, SCGB1D2, SERPINB2, SERPINB5, SERPINI1, SH3YL1, SHC1,
SLC16A6, SLC25A1, SLC25A6, SLC6A14, SLCO4A1, SMAD7, SMARCC2, SMURF2, SNAI2, SPAG9, SPINK1, SPRY1, SST, STAP1, STK26, STX3, TCTA, TENT4A, TIMP3, TOPORS, TP53I11, TP53I3, TPP1, TPSB2, TRIB2,
TRPV6, USP25, USP36, VASP, VRTN, WASF1, WASL, WLS, WSB1, XYLT1, YES1, ZDHHC11, ZDHHC6, ZNF395, ZNF423, ZNF83, ZSWIM8

Gene set: ZNF573
